Organism: Homo sapiens
Source: Harmonizome dataset Tahoe Therapeutics Tahoe 100M Perturbation Atlas
Set type: drug perturbation
Association: gene-drug perturbation associations by differential expression of gene following drug perturbation
Measurement: gene expression by RNA-seq

Increased expression (100):
- SLC12A2 (solute carrier family 12 member 2)
- FTH1 (ferritin heavy chain 1)
- DSPP (dentin sialophosphoprotein)
- EXT1 (exostosin glycosyltransferase 1)
- LGR4 (leucine rich repeat containing G protein-coupled receptor 4)
- VEGFA (vascular endothelial growth factor A)
- PIGR (polymeric immunoglobulin receptor)
- MUC13 (mucin 13, cell surface associated)
- HNRNPA1 (heterogeneous nuclear ribonucleoprotein A1)
- MUC17 (mucin 17, cell surface associated)
- SPTAN1 (spectrin alpha, non-erythrocytic 1)
- ITPR2 (inositol 1,4,5-trisphosphate receptor type 2)
- PPP1R15A (protein phosphatase 1 regulatory subunit 15A)
- SHROOM3 (shroom family member 3)
- PDZD8 (PDZ domain containing 8)
- CRIM1 (cysteine rich transmembrane BMP regulator 1)
- AFF1 (ALF transcription elongation factor 1)
- TGFBR3 (transforming growth factor beta receptor 3)
- ETS2 (ETS proto-oncogene 2, transcription factor)
- MYH14 (myosin heavy chain 14)
- LOC102724023 (glutamine amidotransferase class 1 domain containing 3B)
- HSPA8 (heat shock protein family A (Hsp70) member 8)
- CALR (calreticulin)
- UNC13B (unc-13 homolog B)
- PARD3B (par-3 family cell polarity regulator beta)
- JUN (Jun proto-oncogene, AP-1 transcription factor subunit)
- POF1B (POF1B actin binding protein)
- ARID5B (AT-rich interaction domain 5B)
- CACNB2 (calcium voltage-gated channel auxiliary subunit beta 2)
- BNIP3L (BCL2 interacting protein 3 like)
- DUSP16 (dual specificity phosphatase 16)
- NEDD4L (NEDD4 like E3 ubiquitin protein ligase)
- TMC5 (transmembrane channel like 5)
- RNF213 (ring finger protein 213)
- KLF4 (KLF transcription factor 4)
- PCSK5 (proprotein convertase subtilisin/kexin type 5)
- CDX2 (caudal type homeobox 2)
- P4HB (prolyl 4-hydroxylase subunit beta)
- EEF1G (eukaryotic translation elongation factor 1 gamma)
- APLP2 (amyloid beta precursor like protein 2)
- PABPC1 (poly(A) binding protein cytoplasmic 1)
- HIVEP2 (HIVEP zinc finger 2)
- MYH9 (myosin heavy chain 9)
- RHOA (ras homolog family member A)
- SORBS1 (sorbin and SH3 domain containing 1)
- EPHB2 (EPH receptor B2)
- EGLN3 (egl-9 family hypoxia inducible factor 3)
- HYOU1 (hypoxia up-regulated 1)
- RPS6KA5 (ribosomal protein S6 kinase A5)
- RPL3 (ribosomal protein L3)
- CEMIP2 (cell migration inducing hyaluronidase 2)
- ZBTB20 (zinc finger and BTB domain containing 20)
- CRY1 (cryptochrome circadian regulator 1)
- FOXP1 (forkhead box P1)
- SPTBN1 (spectrin beta, non-erythrocytic 1)
- USP54 (ubiquitin specific peptidase 54)
- LURAP1L (leucine rich adaptor protein 1 like)
- PDIA4 (protein disulfide isomerase family A member 4)
- B2M (beta-2-microglobulin)
- LRATD1 (LRAT domain containing 1)
- FLNA (filamin A)
- SPATS2L (spermatogenesis associated serine rich 2 like)
- PLOD2 (procollagen-lysine,2-oxoglutarate 5-dioxygenase 2)
- MT2A (metallothionein 2A)
- GOLGB1 (golgin B1)
- HNF4G (hepatocyte nuclear factor 4 gamma)
- TMF1 (TATA element modulatory factor 1)
- BBS9 (Bardet-Biedl syndrome 9)
- MYO1E (myosin IE)
- RPS18 (ribosomal protein S18)
- RAMP1 (receptor activity modifying protein 1)
- VAV3 (vav guanine nucleotide exchange factor 3)
- SLC9D1 (solute carrier family 9 member D1)
- ATP10B (ATPase phospholipid transporting 10B (putative))
- FOSB (FosB proto-oncogene, AP-1 transcription factor subunit)
- GFPT1 (glutamine--fructose-6-phosphate transaminase 1)
- PRSS23 (serine protease 23)
- RPS2 (ribosomal protein S2)
- ARHGAP42 (Rho GTPase activating protein 42)
- ADD3 (adducin 3)
- DENND4C (DENN domain containing 4C)
- NUCB2 (nucleobindin 2)
- IFIT2 (interferon induced protein with tetratricopeptide repeats 2)
- MYL6 (myosin light chain 6)
- SP100 (SP100 nuclear body protein)
- NUMA1 (nuclear mitotic apparatus protein 1)
- OS9 (OS9 endoplasmic reticulum lectin)
- MYO5B (myosin VB)
- TPI1 (triosephosphate isomerase 1)
- EEF2 (eukaryotic translation elongation factor 2)
- EFNA1 (ephrin A1)
- YWHAH (tyrosine 3-monooxygenase/tryptophan 5-monooxygenase activation protein eta)
- ZNF395 (zinc finger protein 395)
- EIF4G1 (eukaryotic translation initiation factor 4 gamma 1)
- GOLIM4 (golgi integral membrane protein 4)
- HLA-E (major histocompatibility complex, class I, E)
- RPS4X (ribosomal protein S4 X-linked)
- CLIP2 (CAP-Gly domain containing linker protein 2)
- EIF2AK2 (eukaryotic translation initiation factor 2 alpha kinase 2)
- WNK1 (WNK lysine deficient protein kinase 1)

Decreased expression (100):
CEMIP, NPSR1, ANXA2, HSPA5, SLC7A11, TNS4, ANTXR2, FLNB, TMSB10, GREB1L, GPRC5A, ITGA6, ONECUT3, GAPDH, GMDS, MDM2, ASPH, VCL, CD55, GRIN2B, TPT1, RNF43, FAT1, NDRG1, CADPS,
H1-0, MED13L, LRCH1, FBXW7, NALF1, SLCO1B3, KRT8, GPHN, FERMT1, RPL35A, LAMA4, NCOR1, TPM4, TNFRSF10B, PPARG, MAML2, PHLDA1, HSPD1, ITGB4, RBM39, PRSS3, ZFAND3, PPP2R2A, BIRC6, MUC5AC,
PNISR, RPS24, HSD17B12, EREG, EHBP1, PSD3, KIF5B, ITGB1, CALB1, ARHGAP5, NFIA, PRAG1, PITPNC1, ACTG1, RREB1, MSI2, ITGA2, MGAT5, GOLGA4, BAZ2B, APBB2, PCDHB16, CD46, MON2, PPP2R5C,
AP3B1, MBD5, SMYD3, RPLP1, RBPJ, CEACAM5, THSD4, SCD, IER3, WDR45B, DCBLD2, RNF217, VMP1, FAM13A, SBF2, MPRIP, NF1, FOXO1, SERPINB1, MAML3, HMGA1, ST3GAL1, ZMYM2, SH3D19, S100P

Gene list: Elimusertib hydrochloride_LS 180
Elimusertib hydrochloride perturbation in LS 180 cell line (Tahoe Therapeutics)
